CPC006 HCC515 6H-l-690,330-10.0
Homo sapiens, Enrichr library LINCS L1000 Chem Pert

Set type: genes differentially expressed after treatment with a drug or compound
Resource: https://clue.io/

Up-regulated or higher (53):
- ACBD3 (acyl-CoA binding domain containing 3)
- ACO2 (aconitase 2)
- ADAP1 (ArfGAP with dual PH domains 1)
- ADH5 (alcohol dehydrogenase 5 (class III), chi polypeptide)
- ADRA2A (adrenoceptor alpha 2A)
- ADRA2B (adrenoceptor alpha 2B)
- ANXA7 (annexin A7)
- APBA1 (amyloid beta precursor protein binding family A member 1)
- APOBEC3B (apolipoprotein B mRNA editing enzyme catalytic subunit 3B)
- ARFIP1 (ARF interacting protein 1)
- ARID5B (AT-rich interaction domain 5B)
- ASB4 (ankyrin repeat and SOCS box containing 4)
- ASGR2 (asialoglycoprotein receptor 2)
- ATF4 (activating transcription factor 4)
- ATP5PF (ATP synthase peripheral stalk subunit F6)
- AURKA (aurora kinase A)
- BCAP29 (B cell receptor associated protein 29)
- BRCA2 (BRCA2 DNA repair associated)
- BTBD2 (BTB domain containing 2)
- BUB1 (BUB1 mitotic checkpoint serine/threonine kinase)
- CALHM2 (calcium homeostasis modulator family member 2)
- CCNB2 (cyclin B2)
- CCNC (cyclin C)
- CDC25C (cell division cycle 25C)
- CHCHD7 (coiled-coil-helix-coiled-coil-helix domain containing 7)
- CYP1A2 (cytochrome P450 family 1 subfamily A member 2)
- CYP2E1 (cytochrome P450 family 2 subfamily E member 1)
- CYTH1 (cytohesin 1)
- ELOVL2 (ELOVL fatty acid elongase 2)
- FLJ42627 (uncharacterized LOC645644)
- FRZB (frizzled related protein)
- GIT2 (GIT ArfGAP 2)
- GNL3L (G protein nucleolar 3 like)
- GYPA (glycophorin A (MNS blood group))
- HEXIM1 (HEXIM P-TEFb complex subunit 1)
- HS3ST3A1 (heparan sulfate-glucosamine 3-sulfotransferase 3A1)
- IFT81 (intraflagellar transport 81)
- IL16 (interleukin 16)
- ITGB1BP1 (integrin subunit beta 1 binding protein 1)
- KLHL35 (kelch like family member 35)
- LAP3 (leucine aminopeptidase 3)
- LGI1 (leucine rich glioma inactivated 1)
- MARS1 (methionyl-tRNA synthetase 1)
- NOX1 (NADPH oxidase 1)
- NPHP4 (nephrocystin 4)
- NRIP3 (nuclear receptor interacting protein 3)
- OGT (O-linked N-acetylglucosamine (GlcNAc) transferase)
- REEP4 (receptor accessory protein 4)
- RREB1 (ras responsive element binding protein 1)
- SYNRG (synergin gamma)
- TEAD3 (TEA domain transcription factor 3)
- TRIM13 (tripartite motif containing 13)
- ZNF10 (zinc finger protein 10)

Down-regulated or lower (42):
CIB2, MELK, CALU, ACSBG1, PTK2B, ASIC2, FDFT1, ALX3, ERLIN1, NR3C1, F11R, H2BC8, CA4, AQP1, ATP6V1C1, DYNC2LI1, HDAC6, SYK, SPAG7, RAC2, CEACAM5, ATAD2, CARMIL1, BTN2A2, IGFBP1,
ELAVL1, AKR1B1, ABCA5, AMACR, ADAMTS7, HNRNPAB, EPHB3, ADM, TFAP2A, C6orf62, DNAL4, ATXN7L1, ARHGAP25, CMAS, SMC1A, SH3BP5, CHRNG
